Organism: Mus musculus (genes given as human orthologs)
Source: ChEA3 benchmark signatures
Content: genes that go down after a single transcription factor is knocked out, knocked down or overexpressed (GEO study)

Genes (239):
ACTG1, ACTR3B, AK1, ANXA5, AP2M1, APLP1, ARL3, ASNS, ATF5, ATP5F1B, ATP5F1E, ATP5MC3, ATP5PD, ATP5PO, ATP6AP1, BAG1, BASP1, BEX1, BIRC5, CADPS, CALB2, CALM1, CALM2, CARNS1, CARTPT,
CBX4, CCDC112, CCDC157, CCN3, CCNA2, CD81, CDH2, CDHR1, CDK1, CDK5R2, CHDH, CHGA, CIMIP2A, CKB, CLGN, CLSTN2, CMIP, CNGA2, CNIH1, CNPPD1, CNTN4, COL6A1, COL6A2, COX5A, COX5B,
COX6A1, COX7A2, CPE, CRY1, CRYM, CS, CTBP1, CTXN1, CTXN3, CYB561, DCDC2, DENND5A, DNAJA1, DNAJB9, DNER, DPY30, DPYSL3, DSEL, EHBP1, EID1, EIF4A2, ELL3, EMC2, ENO2, EWSR1,
FAM120AOS, FAM32A, FGF12, FLRT1, FSTL5, FURIN, GAP43, GARS1, GK5, GLTP, GNAL, GNB1, GNG13, GPC1, GPM6A, GRAMD1C, GSTM5, H2AZ1, H2BC21, HACD1, HAT1, HCFC1R1, HINT1, HMGCS1, HMGN3,
HNRNPA3, HNRNPK, HSP90B1, HSPA8, IBSP, IFRD1, IFT43, IGSF8, IL33, INA, IVNS1ABP, JAGN1, JAKMIP1, JPT1, JUP, KCNC4, KIF3C, KIF5A, KIFAP3, KLF7, KRT1, KRTCAP2, KRTDAP, LDHA, MANEA,
MANF, MAPK4, MCF2L, MDH1, MDH2, METTL9, MIEN1, MLLT11, MMP9, MPPE1, MREG, MYO5A, MYO6, NDN, NDRG4, NDUFA3, NDUFC1, NDUFS7, NDUFV3, NME2, NQO1, NSG1, OLFM1, PADI2, PCNA,
PDE6D, PDE8A, PIGF, PLEKHB1, POSTN, PPA1, PPP2R2C, PRC1, PRKX, PRSS35, PRXL2B, PSMC3, R3HDM2, RAB33B, RAB3A, RAB3IP, RAB6A, RASAL1, RBM14, RBM15, RBM8A, REXO2, RFX3, RMDN3, RPL10,
RPL11, RPL13A, RPL37, RPL4, RPL7A, RPS23, RPS29, RTN1, RTN3, S100A4, S100A5, SARAF, SCG3, SCN4B, SCN9A, SEC22C, SELENOW, SENP3, SERINC3, SERPINE2, SLC17A6, SNAP25, SNAP47, SNCA, SPCS3,
STMN1, STMN2, STMN3, STOM, STOML3, STX1A, SULT1C2, SULT1D1P, SYT4, TARS3, TBCB, TMBIM6, TMCC2, TMEM117, TMSB10, TMTC4, TOLLIP, TOM1, TSLIG3A, TSPAN7, TSPYL4, TSTD1, TUBB2A, TUBB2B, TUBB3,
UCHL1, UGDH, ULK3, UMODL1, UNC13A, UQCRC2, USP12, UXS1, VBP1, WDR45B, YEATS4, YWHAE, ZC2HC1A, ZMPSTE24

Experiment: KLF7 KO MOUSE GSE3595 CREEDSID GENE 95 DOWN
